# FITM2

Organism: Homo sapiens
Source: Harmonizome dataset CM4AI KOLF21J CRISPRi Gene Perturbation Atlas
Set type: gene perturbation
Association: gene-gene perturbation associations by differential expression of gene A following perturbation of gene B
Measurement: gene expression by RNA-seq

fat storage-inducing transmembrane protein 2. FIT2 belongs to an evolutionarily conserved family of proteins involved in fat storage (Kadereit et al., 2008 [PubMed 18160536]).[supplied by OMIM, May 2008] (NCBI Entrez Gene Database, 128486)

Increased expression (275):
GAD1, SLC12A5, CFAP119, SLC22A13, PSORS1C1, AKAP14, SCN2B, B4GALNT1, FAM209A, IGFL3, TMEM191C, SHE, BTK, IL11, CD200R1, ATG9B, SMIM38, ZMYND15, RAG2, PRR18, GDF9, BHLHE40, AGBL4, LYG2, OPRK1,
ZNF575, CCDC177, PLB1, TMEM253, TRPM2, ZNF285, ALS2CL, TM4SF1, GMNC, CPB1, LRRC10B, SMTNL2, MOV10L1, GATA6, PARP10, TTLL9, C8orf74, KHDC3L, OCM2, NUDT18, SP6, GNB3, SGCG, RBP4, KRTAP13-4,
SAG, CD34, NPC1L1, IRX1, ZNF396, S100A1, TDO2, GIMD1, TAS2R10, AIRE, GALP, DOK7, OIT3, TNFSF4, LOC105378220, ABCA4, ZNF648, C1orf162, PGC, PLEKHG7, APOBEC1, MYBPHL, TNFRSF13B, SLC6A3, SLC5A9,
MS4A4E, XPNPEP2, TLR6, TMEM235, FCGR2B, AMBP, LOC128125816, ATP13A4, DDX47, PVRIG, CPED1, SERPINA12, PRICKLE4, HCRTR1, COX4I2, ADAM33, SULT1A4, UCN2, RSPO1, IL1R1, REN, SERF1B, KCNJ9, UCP3, PRELP,
NXPH3, FGL2, OR2B6, GJD2, S100G, CABS1, GSTM5, GCKR, ALX4, P2RX3, DERPC, MESP1, TF, COL9A2, EPHA5, NT5DC4, LGI1, MORN5, TAT, IFITM5, EHF, CLRN2, KRT222, YIPF7, GML,
CDH10, HUS1B, MT3, PCDHGA7, HTR1B, PLA2G12B, PLD6, FAM151A, MEPE, DRC5, LRRN4, C22orf31, SPMIP10, EVI2A, OR9H1, C17orf113, NKX6-1, TSPYL6, ELOA2, DLX6, SLC38A8, GARIN6, H2AC19, H3C3, SLC25A31,
SLC25A34, GALNTL5, APOL1, DCAF12L2, EPX, MUSTN1, KCNC2, RHCG, FIMP1, RD3, STX11, FAM25G, CARD9, CARD6, MAEL, CD80, SLC7A4, FGF16, AQP1, BMX, PADI1, DDO, PLSCR2, ARHGAP20, HTRA4,
C1QTNF9B, ZNF703, TRAF3IP3, NHLH1, EDN1, KCNK7, LRRC43, TIGIT, ODAM, CCDC158, TXNL4A, CDHR2, ZNF804B, BCL2L10, C11orf42, PTPN6, CNBP, OSBPL7, CYRIA, PRXL2C, FAM3A, SEC13, AFF1, NICOL1, ATF3,
ADAMTS15, ASIC1, SV2B, FAR1, ATP8B4, NELL1, CCDC88B, HSF5, HEPHL1, ANGPT4, TAFA1, ASXL2, LRRCC1, CCDC14, CGN, CCDC47, HMGB2, FRY, RASGEF1A, SLAIN1, XRRA1, RABL2B, MTCH2, P3H3, ELK4,
ETV4, MMACHC, TOGARAM2, RFX2, ZNF25, PNRC1, RNF150, GOLGA4, RIT1, ADRA1D, YY1AP1, YJU2B, EYA1, AP5B1, AGMO, CCAR2, SHROOM4, LPAR2, NPRL3, TEX10, LOC122539214, IRS4, KIFBP, SLC30A9, C2orf81,
TMEM240, POU5F1B, TMEM256, STXBP6, DCXR, UNK, ZNF680, KLC2, ZDHHC20, MRPS5, PTPMT1, RBM17, INPP4A, BRME1, CHCHD4, TAFA2, MAN1A2, RRAS, LIN52, CATSPERB, NAA35, TNPO2, USP15, LY6G5B, GTF2IRD1

Decreased expression (117):
- LRRTM1 (leucine rich repeat transmembrane neuronal 1)
- PLPPR4 (phospholipid phosphatase related 4)
- DPEP1 (dipeptidase 1)
- RNASE4 (ribonuclease A family member 4)
- DNAI3 (dynein axonemal intermediate chain 3)
- ABCC3 (ATP binding cassette subfamily C member 3)
- SLC14A1 (solute carrier family 14 member 1 (Kidd blood group))
- ANKRD65 (ankyrin repeat domain 65)
- TMEM61 (transmembrane protein 61)
- FGF20 (fibroblast growth factor 20)
- GPR162 (G protein-coupled receptor 162)
- ABTB1 (ankyrin repeat and BTB domain containing 1)
- PAQR6 (progestin and adipoQ receptor family member 6)
- MUC1 (mucin 1, cell surface associated)
- TMEM45B (transmembrane protein 45B)
- PRR22 (proline rich 22)
- KCNMB1 (potassium calcium-activated channel subfamily M regulatory beta subunit 1)
- SULT1A2 (sulfotransferase family 1A member 2)
- GRM2 (glutamate metabotropic receptor 2)
- ACADL (acyl-CoA dehydrogenase long chain)
- ZNF404 (zinc finger protein 404)
- WNT3A (Wnt family member 3A)
- MST1R (macrophage stimulating 1 receptor)
- CA9 (carbonic anhydrase 9)
- SYT15 (synaptotagmin 15)
- PDE1B (phosphodiesterase 1B)
- NCCRP1 (NCCRP1, F-box associated domain containing)
- NYX (nyctalopin)
- DRD3 (dopamine receptor D3)
- PCDHAC2 (protocadherin alpha subfamily C, 2)
- STX1A (syntaxin 1A)
- MRAP (melanocortin 2 receptor accessory protein)
- LTF (lactotransferrin)
- CDH26 (cadherin 26)
- TFCP2L1 (transcription factor CP2 like 1)
- GADD45G (growth arrest and DNA damage inducible gamma)
- FLT4 (fms related receptor tyrosine kinase 4)
- TRIM69 (tripartite motif containing 69)
- NSRP1 (nuclear speckle splicing regulatory protein 1)
- RNF8 (ring finger protein 8)
- SETD7 (SET domain containing 7, histone lysine methyltransferase)
- SPATA1 (spermatogenesis associated 1)
- EPAS1 (endothelial PAS domain protein 1)
- ZCWPW1 (zinc finger CW-type and PWWP domain containing 1)
- PRTG (protogenin)
- TSPAN4 (tetraspanin 4)
- SEL1L3 (SEL1L family member 3)
- CDCA5 (cell division cycle associated 5)
- CEP68 (centrosomal protein 68)
- GTF2H4 (general transcription factor IIH subunit 4)
- MPV17L (MPV17 mitochondrial inner membrane protein like)
- RBBP7 (RB binding protein 7, chromatin remodeling factor)
- FOXN2 (forkhead box N2)
- SDAD1 (SDA1 domain containing 1)
- ELMOD1 (ELMO domain containing 1)
- SLC16A13 (solute carrier family 16 member 13)
- SOWAHD (sosondowah ankyrin repeat domain family member D)
- CNTNAP1 (contactin associated protein 1)
- EML3 (EMAP like 3)
- LCLAT1 (lysocardiolipin acyltransferase 1)
- UTP6 (UTP6 small subunit processome component)
- SLC75A1 (solute carrier family 75 member 1)
- MPPE1 (metallophosphoesterase 1)
- SARS1 (seryl-tRNA synthetase 1)
- CLSTN2 (calsyntenin 2)
- ELL3 (elongation factor for RNA polymerase II 3)
- KLK13 (kallikrein related peptidase 13)
- ABCA2 (ATP binding cassette subfamily A member 2)
- CFAP70 (cilia and flagella associated protein 70)
- BCAS1 (brain enriched myelin associated protein 1)
- GABRA1 (gamma-aminobutyric acid type A receptor subunit alpha1)
- RNF128 (ring finger protein 128)
- FSCN3 (fascin actin-bundling protein 3)
- ANAPC11 (anaphase promoting complex subunit 11)
- MSL2 (MSL complex subunit 2)
- SLIT3 (slit guidance ligand 3)
- MAP6 (microtubule associated protein 6)
- PCDHGB6 (protocadherin gamma subfamily B, 6)
- MGAT3 (beta-1,4-mannosyl-glycoprotein 4-beta-N-acetylglucosaminyltransferase)
- DSE (dermatan sulfate epimerase)
- GID8 (GID complex subunit 8 homolog)
- SLC6A6 (solute carrier family 6 member 6)
- ELP1 (elongator acetyltransferase complex subunit 1)
- BIN1 (bridging integrator 1)
- RPL7L1 (ribosomal protein L7 like 1)
- CDC26 (cell division cycle 26)
- BLCAP (BLCAP apoptosis inducing factor)
- DERA (deoxyribose-phosphate aldolase)
- ZSCAN9 (zinc finger and SCAN domain containing 9)
- CDT1 (chromatin licensing and DNA replication factor 1)
- ARPC3 (actin related protein 2/3 complex subunit 3)
- ALYREF (Aly/REF export factor)
- PPP1R1C (protein phosphatase 1 regulatory inhibitor subunit 1C)
- CLSTN1 (calsyntenin 1)
- CPXM2 (carboxypeptidase X, M14 family member 2)
- PCNT (pericentrin)
- PGBD1 (piggyBac transposable element derived 1)
- PRH1 (proline rich protein HaeIII subfamily 1)
- TP53RK (TP53 regulating kinase)
- TRIOBP (TRIO and F-actin binding protein)
- LIN7A (lin-7 cell polarity scaffold A)
- TEX261 (testis expressed 261)
- SPON1 (spondin 1)
- LHX4 (LIM homeobox 4)
- ZNF713 (zinc finger protein 713)
- LRTM1 (leucine rich repeat transmembrane protein 1)
- PYGO2 (pygopus family PHD finger 2)
- FERRY3 (FERRY endosomal RAB5 effector complex subunit 3)
- IVD (isovaleryl-CoA dehydrogenase)
- EPHA8 (EPH receptor A8)
- CERS4 (ceramide synthase 4)
- ZNF239 (zinc finger protein 239)
- PRKN (parkin RBR E3 ubiquitin protein ligase)
- TMEM59 (transmembrane protein 59)
- RNFT2 (ring finger protein, transmembrane 2)
- ZNF442 (zinc finger protein 442)
- BPNT2 (3'(2'), 5'-bisphosphate nucleotidase 2)
